BRD-K36134264
Homo sapiens, Harmonizome dataset LINCS L1000 CMAP Chemical Perturbation Consensus Signatures

Set type: small molecule perturbation
Association: gene-small molecule associations by differential expression of gene following small molecule perturbation
Measurement: gene expression by L1000 assay

Increased expression (214):
GFUS, NOP14-AS1, PRELID3B, AHCY, COX5A, HNF4A, ELAC1, DSTN, GIPC1, EXD3, ETFA, SEC23A, MYBPC3, BET1L, IBSP, SLC12A5, PLK3, B3GNT3, PARD6A, SLC25A32, ZC2HC1A, MTCH2, RCC1, FAAP24, NTSR1,
PYY2, MDFI, VAPB, SGCE, MAPKAPK3, MBD2, SNRPB2, OR10H1, CRYBB2, PLIN1, LILRB1, PRSS3, DDA1, ATP5MC3, NEK7, GSTM1, COL10A1, RMDN1, MMP11, BZW2, CLDN9, SCN2A, ARHGDIG, MAPT, CACNB4,
DNAJA2, THBS1, CEBPA, ADSS2, DYRK1B, POLR2K, MSI1, EPPK1, LZTS3, SYNDIG1, FKBP5, GLP1R, TPM4, VAX2, CCNC, OPRL1, ID2, GET1, RAB5IF, DTX2, LDHA, GET3, XYLB, MCTS1, HTR1E,
DCTPP1, NTAQ1, SLC50A1, PML, NPY, MKRN3, SPIDR, PAFAH1B3, CAMK2A, SLC39A4, CYRIB, SUGCT, PSMA5, ENTPD6, AP1S1, EFNA3, RAPGEF1, SLC6A11, RNF19A, RABL6, CORT, CNIH4, RFX2, ALS2CL, ZBTB7B,
IGF2-AS, JPT1, PPP1R1A, MYT1L, KRT83, SNCB, P2RX3, SAMD4B, RAB40C, DENND6B, PPIL6, DMAC2L, TERT, POU3F2, DSG2, EXOSC4, CYP46A1, HIGD1A, RPL39L, IDH3A, RAD51D, AZIN1, R3HDM4, PCDHB12, RCN2,
PDGFB, NDST3, AP3S1, SLIRP, THOC7, HMOX2, TFF2, CORO1C, DGCR6L, EMC8, TIMM8B, ALPP, DEF8, SERPINI2, DUSP9, ZNF696, SNRPB, LYPLA1, KIF1C, S100G, KCNH4, ZNF706, GUK1, AGPAT3, TOM1L2,
ITGB4, EPO, ACTR2, TOX4, BPNT2, KIF25, AMDHD2, GSTM2, MRPL19, SLC19A3, CCK, SASH3, PMS2P4, KLK15, GFER, PLD2, PAK6, GINS1, PYCR3, GATA4, EPB41L4B, SST, ACP1, ELOC, ASIC4,
TRMT9B, PHF7, TRIM25, SELENOF, NELFCD, CTTN, PKD2L1, TOMM22, CEND1, CEBPE, KLF5, RIOX2, TRIP10, IRF5, PIN1P1, CACNB1, ANKRD53, AMZ2, ARHGAP4, MRPL13, CHMP2B, INKA2, HR, PDXK, PLPPR2,
COA7, PSPN, CDKN3, CEPT1, ORAI2, PTGES2, PACS1, TNS4, NFKBIB, AKAP1, AKAP11, BOP1, HNF1A, SCN3B

Decreased expression (199):
RBM6, TBX3, DCAF1, PGAP3, DHX8, EZH1, FZD10, BTG2-DT, WAPL, HNRNPA1, EXOSC10, SLTM, ZCCHC8, TMEM39B, TAF5, TMBIM6, ERCC5, GOLGA1, ITK, PIGG, ZSCAN32, JCHAIN, TNKS, LCK, LRCH3,
NMBR, CHMP7, RIPK1, GON4L, PRKAB1, ZNF695, ZC3HAV1, WARS1, DPF2, AMT, FSCN1, IQCH, HARS2, CD247, SEC16A, CTCF, ADD1, ZRSR2, ZNF480, FANCG, NXF1, RET, FASLG, BMS1, MLPH,
PNISR, SF3A3, RBM10, NPVF, UBE2L3, INTS9, REPS2, MSL2, CSRNP2, C2orf42, IL6, ARHGEF7, JADE1, SETD2, PPBP, CENPC, ZKSCAN8, PHIP, UBR4, ZNF84, NSUN7, CYP2B6, NIBAN1, USP21, RPS6KC1,
ZSCAN18, PLAA, SERPINB4, DDX23, AHCYL2, UNC13B, TRIM68, CCL5, ERCC6L, ATG4A, CPEB3, PITPNC1, PAPOLG, NBAS, VPS35L, TTC28, ELAPOR1, FBXW4, SIGLEC6, GTF2E2, MAST4, MDC1, PRDM4, ARHGAP25, ARMH3,
SRD5A1, BCL2L13, CCDC25, TRPA1, DHX16, SELP, CDK13, KLRF1, ECHDC2, ESR1, RBPMS, WDR19, CEP164, RRN3, BBS9, KLC1, PPP4R2, GNAT3, BTN3A3, PF4, HHIPL2, USP47, COL21A1, TMEM41B, NFS1,
METTL4, KIFBP, JARID2, NMRK1, RERE, SCN11A, CD63, CYLD, DCTN5, THNSL2, ABCF1, BRD8, COPZ1, RBM5, KAT7, ZBTB17, KLRD1, MTOR, FAM193A, GSTK1, BTN3A2, BRD2, KLRK1, DIAPH3, HOMER2,
SPAG6, SALL1, RBM28, BTN3A1, GNE, PARP12, CNOT1, PTP4A2, KIF20B, MYCT1, GZMK, COX15, PHF1, TLK2, PIAS4, EPRS1, CBX7, ZNF175, ZNF263, ANAPC5, DCAF8, CD3D, SUOX, SETX, BSDC1,
PPWD1, CASP9, FYN, ADAMTS9, EP400, TFCP2, GALC, TNPO3, GAK, GOLPH3L, IST1, VPS50, NUDCD3, MANEA, ABI3BP, TTC17, KLKB1, EIF1, GNRH1, ACAD8, PI4KB, PIK3R4, CXCR4, COBL
